ID1 (DataSet_01_133)
Homo sapiens, KnockTF

Method: differential expression after knockdown or knockout of a transcription factor or cofactor; direction is not given

Most changed genes, in the source's order (500):
CGNL1, PMP2, CPNE4, PHLDB2, GABBR2, BAMBI, DSEL, REV3L, SLCO2A1, ZNF423, MPPED2, SLN, SPP1, SACS, ZNF91, IGFBP7, F2RL1, ANXA1, CCN2, ARK2C, CENPF, SOX18, CAVIN3, CD44, SMOC1,
NMU, EEF1A2, NLGN3, ANK3, TGFA, CDKN1A, SPARCL1, LIFR, CAPS, GSN, CDH10, LARP7, ASPM, TMEM123, DKK3, GAP43, EPM2AIP1, TJP1, STAG2, GPR37, S100A8, PTPN13, SLC2A6, ANKRD12, ZNF146,
MACROH2A2, HMMR, EFHD1, PKIA, SPARC, RBM25, RASGRP1, CAV1, TNFRSF12A, CPS1, PPP1R1B, CCN4, ALDH3A1, FHL2, HAS2, TOP2A, NKTR, UBL3, NRIP3, ANKRD50, BAZ1A, CHD9, WBP4, CHD1, CCP110,
MLLT11, SMC4, CCDC14, ST3GAL6, LEFTY2, LY96, HMGB1, DLL3, FCGR2A, SMARCAD1, A2M, FZD3, DIPK1B, PHIP, MKLN1, TCF4, DEK, IGFBP5, GPC4, SERPINE1, TTC3, ATP11C, RGMA, GOLGA4, BCLAF1,
RAMP1, THBS1, CENPU, TTK, SOCS4, RDH5, ITGA3, CA9, ZNF480, CEP44, USP16, PCDH7, DHX29, CNR1, CUL5, DPP4, CEP152, ATOX1, TNFRSF19, CCN1, RPS6KB1, SERPINE2, POLQ, CEBPZ, TTC14,
ZNF614, U2SURP, TLCD1, KIF18A, RIF1, RBBP8, KCNQ2, ZNF680, ADORA2B, COL5A1, LAMB3, EGR2, PUM3, MYADM, CEP135, ZNF195, LBH, NDRG2, USP47, HNRNPDL, ZNF615, OSTF1, SVIL, RPRML, EMILIN2,
NOL8, SENP7, LOXL1, LTBP3, DCP2, ATAD2, ABR, MT3, PCF11, TEX15, CSRP2, FEM1C, MYO5C, TNFRSF14, CBR4, THUMPD1, ATG16L1, PCDH17, S100A4, FHOD1, DIAPH2, TRIM2, MYO5B, DMTF1, HBEGF,
AKAP11, SDAD1, RB1CC1, FGF2, ATM, ARHGDIB, SPOCD1, GDF15, FAM3C, SDSL, PFKFB3, ABCE1, JMJD1C, MX1, NT5DC2, CAMK2N1, UBE2E2, AKAP12, IRX3, OTUD6B, CYP2J2, ZBTB20, CEP192, TOP2B, CCNL1,
LAMC1, ACTA2, ADGRL3, RASEF, IFIT2, SLTM, TNFAIP3, GNG11, THOC1, LIPA, DICER1, PTGS1, MAP4K5, RASA1, PDGFRB, LRATD2, ZNF254, CEP83, XRN1, SH3BGRL3, YES1, PGBD5, EDNRB, TMT1B, KIF14,
JUP, SLC66A3, MALT1, HACD1, TLK1, BCAT1, CREB5, RBPMS2, COL23A1, DOCK11, STX1A, EPHA2, C2CD5, PTPRN2, NIPBL, PTX3, RNF138, S100A11, FAM76B, NUF2, MAPK4, BIVM, ZNF277, EHD4, KTN1,
NOVA1, MAN1B1, PAG1, RABEP1, KCNN2, TRMT13, HS3ST1, ZBTB33, AP1S2, SPOCK2, H2AC18, MNS1, CEBPG, SLC40A1, TRIM36, PCDH19, HECTD1, TIMP4, SMG1, CAP2, ZDHHC12, TPM1, ATP11B, STOM, H2AC6,
TPR, RAD51AP1, ZNF462, OSBPL8, IL1RAP, ZIC2, KLHL8, CRYAB, MTX3, TGFBI, PPP1R3F, TMEM154, DDIT4L, FLOT1, PAN3, COL5A2, PHF3, PARP3, LOC613037, HSP90B1, OXR1, MTHFD2L, ANKDD1A, CNIH3, ZMYM4,
BAZ2B, ASF1A, ZNF271P, GABARAPL1, TWSG1, USP38, WDR36, POPDC1, ARL5A, GZMH, RAI14, RFC1, RNF175, SOX8, PTGR3, USP8, CORO2B, THBS3, RBM12B, RNMT, NUCB2, TBK1, PERP, ZNF83, KCNJ2,
PDGFRA, OPA1, STN1, TIAM2, FNBP4, LNPK, PPAT, GOLGA8B, TRIP11, IGFBP6, ZBED5, ZDHHC17, SNX2, SAMD9, DCUN1D4, CSPG5, RHBDF2, PIPOX, NLGN4X, SLC25A36, PRP4K, TPM3, PPWD1, LARP6, CLK4,
RHOBTB3, B3GNT5, MICAL1, HSPH1, S100A3, DNAJC10, MAPKAP1, FNDC3A, ITGAV, PROS1, USP15, ZNF273, CDH11, ACVR1, RAPGEF6, AHCTF1, REEP5, MBNL1, KCNJ16, SNORA32, ELOVL2, NOC3L, RAD50, TBC1D31, GLDN,
H2BC21, TNFRSF21, CA2, PGAP1, MAP1LC3A, SPRYD3, DDX46, ASS1, ZNF559, PKD2, AASDH, FCGRT, SLC6A15, CDH4, LFNG, CCNE2, SULF2, PAPOLA, RPS6KA2, SMARCA5, TNFRSF25, SNX13, BCHE, S100A16, NEMF,
ID1, ABCB9, JAKMIP2, TBX15, ANGPTL4, RHPN2, WASHC4, ZC3H14, IFT81, TENT2, SLC1A1, LMNA, ID3, USPL1, MYCBP2, VAMP5, WDHD1, SLC39A1, PAQR3, MTMR11, AMD1, ANKRD10, RASSF5, TMEM178A, FGF12,
CCDC66, LRRCC1, SUSD2, LEMD1, BTG2, ELOVL6, NFIA, DNAJC15, IRS2, ZFP37, RAB34, ZNF10, TRPM8, HELZ, VPS36, TMED10, SETBP1, SLC18A1, SMARCA1, POLR1F, SUMF2, SPIRE1, RIN2, REEP1, OTUD4,
BBOX1, ZC3H15, RRAS, IER5, EPHB1, LRSAM1, LCP1, SLC16A10, MTREX, CHRNA9, CHPF, COBLL1, NFIB, UPF2, PLOD2, ARID2, SHANK3, GCHFR, PBK, KNTC1, PLPP3, GLT8D2, KIF21A, SLK, FABP3,
HS6ST2, RIOK2, SPHK1, PTPRZ1, PJA2, XPO4, S100A13, PBX3, RHOC, GUK1, CYB5D2, SLC38A1, METTL27, SLC9A1, HTRA1, RAP2A, TMEM54, LSM14A, MPDZ, OLFML2A, PMS1, RSRC2, SNX10, ENOSF1, AHI1
